# NR5A2 knockdown 96h HT29

Organism: Homo sapiens
Source: Enrichr library L1000 Kinase and GPCR Perturbations
Set type: genes differentially expressed after knockdown, knockout, mutation or overexpression of the named gene
Resource: https://clue.io/

Up-regulated or higher (300):
ABCC2, ABO, ACIN1, ADAMTS13, AGFG2, AKAP3, ALAS2, ALKBH1, ANGPT1, ANKLE2, ANP32A-IT1, ANTXR1, AREL1, ARF6, ARFGEF2, ARHGAP33, ARHGDIA, ARHGEF2, ARNT, ASIC3, ATP5F1B, ATP6V0A1, ATXN7L3B, BBS1, BHMT2,
BIN3-IT1, BMP8B, BRF1, CABP5, CACNA1B, CAMSAP1, CBL, CBX4, CCDC9, CCNT2, CDHR1, CDK5R2, CENPM, CFAP70, CHERP, CIRBP, CLCN4, CLEC16A, CLEC4E, CNOT3, COL6A3, COMMD9, COQ4, CPA2, CPEB1,
CPSF1, CSF3R, CST8, CSTB, CTRB2, CXCL9, CXCR3, CYTH3, DAXX, DDOST, DDX49, DEF8, DGCR11, DGKB, DGKI, DHX9, DKK2, DMAC2, DNAAF8, DOP1A, DPF3, DRD3, DRICH1, DYRK2, ECH1,
EIF5A, ELAPOR1, ELL, EPHA3, EXOG, FAM163A, FAM182A, FAN1, FCER1A, FES, FHL5, FKBP6, FKRP, FLNB, FMOD, FN3K, FNDC8, FOXD2, FOXD3, FOXE3, FUT2, FZR1, GATAD1, GFOD1, GGA2,
GIT2, GPATCH8, GPR176, GPR37, GPT, GRAP2, GRN, GSTM2, GTF2F1, GTF2H2B, GUK1, H4C5, HCG4B, HES2, HIC1, HIF3A, HIVEP3, HLA-DOB, HMGCS1, HNRNPL, HPSE2, HR44, HSPA4L, HTR2C, IDS,
IGLV4-60, IL5, IMPDH1, INPP4A, INSL4, IQSEC3, KCNA4, KCNA5, KCNH2, KIR2DL2, KLRK1, KMT2D, KRT37, LAS1L, LETM1, LGI1, LMF1, LOC100130741, LOC100131510, LRP8, LRRC31, LY9, MANBA, MAPK8IP1, MARCHF5,
MATN1, MAX, MBD2, MBOAT7, MCM3AP, MDM2, MED27, MED6, MEGF6, MLL4, MMP24, MPP1, MSRB2, MUC13, MVD, MVP, MYC, MYO1F, NABP1, NACA, NADSYN1, NCOR1, NDP, NDUFB7, NECAB3,
NFIX, NFX1, NRP2, NTRK3, OCLM, OR12D2, OR7E36P, ORC5, PCDHB12, PCID2, PDCD11, PDCD5, PDE3A, PDXK, PEX16, PHAF1, PLCB1, PLPPR4, PNO1, PNPLA3, POFUT2, PPM1E, PRDM5, PRKAG2, PRKN,
PRMT2, PSG7, PSMB10, PXN, RAB2A, RAB8B, RARB, RASAL1, REPS1, REPS2, RGS12, RGSL1, RNASEH1, RNF39, RNPS1, ROS1, RPL10, RPL13, RPL39L, RPRD2, RPS3, RREB1, RTEL1, RTF1, SARS2,
SCAND2P, SDK2, SEMA4G, SERPINB8, SH3GL3, SH3GLB2, SHCBP1L, SIDT1, SIGLEC15, SIGMAR1, SIRAL2, SLC13A3, SLC22A6, SLC22A7, SLC25A5, SLC30A10, SLC9A7, SMO, SMOX, SNED1, SNRNP40, SON, SPP1, ST3GAL5, ST8SIA3,
STAT1, STMN2, STOML1, STX1A, SUPT5H, TAAR5, TAP2, TEAD4, TECPR2, TMPO, TMT1A, TNFRSF10C, TNS1, TOMM20, TOMM34, TRAF3IP3, TRIM17, TRMU, TRPC2, TSPO, TTC17, TTC21B, TUBA8, TUBGCP2, TYRO3,
UBE3A, ULBP1, VAPA, VARS1, VAV3, VPS53, WFDC2, WNT16, XYLB, YIF1A, ZBTB43, ZMYM4, ZNF135, ZNF154, ZNF197, ZNF22, ZNF263, ZNF345, ZNF586, ZNF750, ZNF767P, ZNF787, ZSCAN2, ZSWIM1, ZZZ3

Down-regulated or lower (300):
AAMDC, ABCD4, ABCG2, ACAP2, ACTR1B, ACYP1, ADGRG6, ADIPOR2, ADRA1A, AGA, AHCYL1, AIP, AKAP13, ANKEF1, ANKRD1, ANKS1B, APEX2, APOL2, ARHGEF28, ASB4, AURKB, AZGP1P1, BCKDK, BRDT, BTD,
BTF3P11, C1orf174, C22orf46P, C6orf62, C7, C9orf40, CALM2, CAMK2G, CCAR2, CD3G, CD5L, CDH9, CDK10, CENPO, CENPU, CERT1, CFAP298, CHMP4A, CLEC1B, CLEC4M, COL19A1, COQ7, CORO7, CPA1, CPB2,
CRYGB, CSTF2, CSTF2T, CTSK, CYP2B6, CYSLTR2, DAB2, DBNDD1, DCTN4, DCUN1D4, DELEC1, DEPP1, DFFB, DGCR6L, DHFR, DIAPH2-AS1, DIS3, DLGAP1, DMD, DMWD, DNAH7, DNAJC8, DSCC1, DSPP, DYNC1LI2,
E2F8, EIF2B5, ELOA2, ENOPH1, EPM2A, ERLIN2, ESR1, EXOC6B, F2RL1, FAM124B, FAM168A, FBRS, FDXR, FEM1B, FETUB, FGF20, FGF22, FLJ11710, FSCN2, GABARAPL3, GABRG3, GAD2, GALR1, GAPDH, GAR1,
GEM, GLI3, GLP2R, GNAS, GPR135, GPR6, GRM7, GRWD1, GSTZ1, H2BC13, H4C6, H4C7, HABP4, HERC3, HERC4, HIGD1A, HIRIP3, HMGN2, HOXD13, HTR7, IAPP, IFT46, IFT74, IFT81, IGHG1,
IK, IL12B, INPP5E, IQCC, IRGQ, ITGB4, JADE3, JPH2, KAT8, KAZN, KCNH1, KCNJ13, KRT35, KRT36, KRT85, LECT2, LOC100287483, LOC57399, LOC729799, MACO1, MAP7, MAP7D3, MBL1P, MC1R, MDFI,
MDH1, MED4, MEP1B, MKRN7P, MLX, MMP16, MMRN1, MORF4L2, MRPL41, MSH4, MTHFD1, MTMR7, MYL12B, MYO16, MYO7B, NDST4, NDUFAF5, NECTIN3, NFKB1, NIPAL3, NOP14-AS1, NOP16, NR1I3, NSL1, NT5DC3,
NTN3, NTS, NUDC, NUSAP1, OPCML, OR3A2, OR5I1, PAEP, PAQR6, PARK7, PAX3, PCCA, PCYT1B, PEX14, PFDN1, PFKFB3, PGAP3, PGLYRP1, PIH1D1, PIN1P1, PIN4, PJA1, PLA2G1B, PNLIPRP2, POLD2,
POLG, PPP1R3A, PPP2R3C, PPP2R5E, PPP3CA, PPY2P, PRKY, PRORP, PSMA2, PSMB6, PTPN1, PTPRA, PTTG2, PUS7, RAB3GAP2, RAB7A, RAD50, RAD51, RAP2C, RAVER2, RAX, RBMXL2, RGS11, RNF17, RPE65,
RPL23AP7, RPL34, RPL7A, RPS10, RPS15A, RPS20, RPS23, RPS24, RSU1, S100A13, SCN1A, SETD3, SIGLEC9, SLC18A1, SLC19A4P, SLC39A1, SLC52A1, SLC5A5, SLC66A3, SLFN12, SMPDL3B, SNRPG, SNTB2, SOX1, SPAG6,
SPATA6L, SPO11, SSTR5, SUMO1, SUPT3H, TAF11, TBX3, TBX6, TES, TESMIN, TEX13B, THAP11, TM2D3, TMCO1, TNNI3K, TNP2, TOP3A, TRAIP, TRAPPC6A, TRIM14, TRIM48, TRIOBP, TRMT44, TRPA1, UBE2A,
UGT2B17, USP33, UTP14A, VANGL1, VCX2, VPS13C, VPS26A, WAC, WASHC3, WRAP53, WSCD2, ZBTB17, ZFR2, ZNF184, ZNF202, ZNF205, ZNF324, ZNF442, ZNF606, ZNF771, ZNF79, ZNF813, ZPR1P1, ZSCAN16, ZSWIM8
